# CRCGN010_HEPG2_24H:B10

Organism: Homo sapiens
Source: Harmonizome dataset Carcinogenome Chemical Perturbation Carcinogenicity Signatures
Set type: small molecule perturbation
Association: gene-small molecule perturbation associations by differential expression of gene following small molecule perturbation
Measurement: gene expression by L1000 assay

chlorpropamide 4.97 um perturbation at 24 h in HEPG2 (Carcinogenome)

Increased expression (26):
- CLPX (caseinolytic mitochondrial matrix peptidase chaperone subunit X)
- HERC6 (HECT and RLD domain containing E3 ubiquitin protein ligase family member 6)
- UBQLN2 (ubiquilin 2)
- CCL2 (C-C motif chemokine ligand 2)
- EVL (Enah/Vasp-like)
- ABCC5 (ATP binding cassette subfamily C member 5)
- SQOR (sulfide quinone oxidoreductase)
- PHKA1 (phosphorylase kinase regulatory subunit alpha 1)
- PRR15L (proline rich 15 like)
- PPARG (peroxisome proliferator activated receptor gamma)
- NOSIP (nitric oxide synthase interacting protein)
- TIMM22 (translocase of inner mitochondrial membrane 22)
- CYCS (cytochrome c, somatic)
- AXIN1 (axin 1)
- STIMATE (STIM activating enhancer)
- CDC45 (cell division cycle 45)
- SSBP2 (single stranded DNA binding protein 2)
- IFI44L (interferon induced protein 44 like)
- GATA3 (GATA binding protein 3)
- PIGB (phosphatidylinositol glycan anchor biosynthesis class B)
- CCNF (cyclin F)
- RAD51AP1 (RAD51 associated protein 1)
- TBXA2R (thromboxane A2 receptor)
- RBKS (ribokinase)
- NPDC1 (neural proliferation, differentiation and control 1)
- SNX7 (sorting nexin 7)

Decreased expression (23):
NUP85, ITFG1, NT5DC2, IDH1, OXA1L, ZNF586, SLC35F2, NGRN, IARS2, PECR, SNX11, NRIP1, WASHC4, MRPS7, FBXO7, RRP12, PAGE4, PLK1, ATP6V0B, CDC20, MRPL58, C5, GNAS
